Organism: Homo sapiens
Source: Harmonizome dataset CMAP Signatures of Differentially Expressed Genes for Small Molecules
Set type: small molecule perturbation
Association: gene-small molecule associations by differential expression of gene following small molecule perturbation
Measurement: gene expression by microarray

Increased expression (97):
- GLRX3 (glutaredoxin 3)
- LGALS8 (galectin 8)
- DNAJC16 (DnaJ heat shock protein family (Hsp40) member C16)
- MAPK8IP3 (mitogen-activated protein kinase 8 interacting protein 3)
- UCP1 (uncoupling protein 1)
- KCNJ5 (potassium inwardly rectifying channel subfamily J member 5)
- ARNT (aryl hydrocarbon receptor nuclear translocator)
- ACVR1B (activin A receptor type 1B)
- NR4A1 (nuclear receptor subfamily 4 group A member 1)
- GAL3ST4 (galactose-3-O-sulfotransferase 4)
- HOXA10 (homeobox A10)
- STX12 (syntaxin 12)
- SPSB3 (splA/ryanodine receptor domain and SOCS box containing 3)
- KLF6 (KLF transcription factor 6)
- AXIN1 (axin 1)
- HNMT (histamine N-methyltransferase)
- NMNAT2 (nicotinamide nucleotide adenylyltransferase 2)
- WDR48 (WD repeat domain 48)
- CPE (carboxypeptidase E)
- KLHL24 (kelch like family member 24)
- RPS6KA5 (ribosomal protein S6 kinase A5)
- NUP160 (nucleoporin 160)
- GABRB2 (gamma-aminobutyric acid type A receptor subunit beta2)
- HBP1 (HMG-box transcription factor 1)
- GREB1L (GREB1 like retinoic acid receptor coactivator)
- TRIM10 (tripartite motif containing 10)
- WDR59 (WD repeat domain 59)
- TES (testin LIM domain protein)
- LDLRAP1 (low density lipoprotein receptor adaptor protein 1)
- DIO2 (iodothyronine deiodinase 2)
- IFIT2 (interferon induced protein with tetratricopeptide repeats 2)
- HIVEP3 (HIVEP zinc finger 3)
- HCFC1R1 (host cell factor C1 regulator 1)
- IGFALS (insulin like growth factor binding protein acid labile subunit)
- SIDT2 (SID1 transmembrane family member 2)
- DNAH3 (dynein axonemal heavy chain 3)
- CAPN9 (calpain 9)
- PADI2 (peptidyl arginine deiminase 2)
- CADM3 (cell adhesion molecule 3)
- H2AC8 (H2A clustered histone 8)
- TINAGL1 (tubulointerstitial nephritis antigen like 1)
- IFT56 (intraflagellar transport 56)
- PAX4 (paired box 4)
- MBNL2 (muscleblind like splicing regulator 2)
- N4BP2L2 (NEDD4 binding protein 2 like 2)
- YPEL1 (yippee like 1)
- GALR3 (galanin receptor 3)
- RRAS (RAS related)
- SBNO2 (strawberry notch homolog 2)
- NRP1 (neuropilin 1)
- KLHL35 (kelch like family member 35)
- H2AC11 (H2A clustered histone 11)
- BTG1 (BTG anti-proliferation factor 1)
- RPL23AP32 (ribosomal protein L23a pseudogene 32)
- DBP (D-box binding PAR bZIP transcription factor)
- MAFF (MAF bZIP transcription factor F)
- MMP19 (matrix metallopeptidase 19)
- ZSCAN32 (zinc finger and SCAN domain containing 32)
- NDRG2 (NDRG family member 2)
- RPS11 (ribosomal protein S11)
- FKBP8 (FKBP prolyl isomerase 8)
- POLR2L (RNA polymerase II, I and III subunit L)
- CLIP3 (CAP-Gly domain containing linker protein 3)
- SH3BGRL (SH3 domain binding glutamate rich protein like)
- H3C10 (H3 clustered histone 10)
- MST1 (macrophage stimulating 1)
- NF1 (neurofibromin 1)
- RNF141 (ring finger protein 141)
- RANBP10 (RAN binding protein 10)
- GLG1 (golgi glycoprotein 1)
- ADAM22 (ADAM metallopeptidase domain 22)
- DYRK1B (dual specificity tyrosine phosphorylation regulated kinase 1B)
- STARD5 (StAR related lipid transfer domain containing 5)
- GOLPH3L (golgi phosphoprotein 3 like)
- MCOLN3 (mucolipin TRP cation channel 3)
- ATP2C1 (ATPase secretory pathway Ca2+ transporting 1)
- NFAT5 (nuclear factor of activated T cells 5)
- CASP9 (caspase 9)
- ETS1 (ETS proto-oncogene 1, transcription factor)
- LTBP4 (latent transforming growth factor beta binding protein 4)
- H2BC8 (H2B clustered histone 8)
- STARD8 (StAR related lipid transfer domain containing 8)
- NUP42 (nucleoporin 42)
- INPP4A (inositol polyphosphate-4-phosphatase type I A)
- CHKB (choline kinase beta)
- CCNG2 (cyclin G2)
- FAM184A (family with sequence similarity 184 member A)
- PRKCA (protein kinase C alpha)
- GM2A (ganglioside GM2 activator)
- TXN (thioredoxin)
- LAIR2 (leukocyte associated immunoglobulin like receptor 2)
- ITGB5 (integrin subunit beta 5)
- GMEB1 (glucocorticoid modulatory element binding protein 1)
- H3C2 (H3 clustered histone 2)
- IKBKB (inhibitor of nuclear factor kappa B kinase subunit beta)
- BMAL1 (basic helix-loop-helix ARNT like 1)
- H1-3 (H1.3 linker histone, cluster member)

Decreased expression (97):
- CUEDC1 (CUE domain containing 1)
- PRDM14 (PR/SET domain 14)
- RAP1A (RAP1A, member of RAS oncogene family)
- RAB4B (RAB4B, member RAS oncogene family)
- UBE2O (ubiquitin conjugating enzyme E2 O)
- MRPL12 (mitochondrial ribosomal protein L12)
- RASIP1 (Ras interacting protein 1)
- IRF8 (interferon regulatory factor 8)
- HOXB1 (homeobox B1)
- P2RY2 (purinergic receptor P2Y2)
- DLEU2 (deleted in lymphocytic leukemia 2)
- GTF2A1 (general transcription factor IIA subunit 1)
- PIN1 (peptidylprolyl cis/trans isomerase, NIMA-interacting 1)
- DYSF (dysferlin)
- ITGA5 (integrin subunit alpha 5)
- NUDT2 (nudix hydrolase 2)
- CORT (cortistatin)
- CORO2A (coronin 2A)
- COPG2IT1 (COPG2 imprinted transcript 1)
- OR7A17 (olfactory receptor family 7 subfamily A member 17)
- PCOTH (prostate and testis expressed opposite C1QTNF9B and MIPEP)
- IL12RB1 (interleukin 12 receptor subunit beta 1)
- AEN (apoptosis enhancing nuclease)
- MALL (mal, T cell differentiation protein like)
- TG (thyroglobulin)
- GJB1 (gap junction protein beta 1)
- TIMM50 (translocase of inner mitochondrial membrane 50)
- GIT1 (GIT ArfGAP 1)
- TNNT3 (troponin T3, fast skeletal type)
- PIP5K1C (phosphatidylinositol-4-phosphate 5-kinase type 1 gamma)
- SAG (S-antigen visual arrestin)
- CLTCL1 (clathrin heavy chain like 1)
- FGF6 (fibroblast growth factor 6)
- ECE2 (endothelin converting enzyme 2)
- REC8 (REC8 meiotic cohesin complex component)
- CLCF1 (cardiotrophin like cytokine factor 1)
- KRT75 (keratin 75)
- GTF3C5 (general transcription factor IIIC subunit 5)
- FASTKD1 (FASTK mitochondrial RNA regulator 1)
- LIN28A (lin-28 RNA binding posttranscriptional regulator A)
- SMYD5 (SMYD family member 5)
- DRP2 (dystrophin related protein 2)
- USP18 (ubiquitin specific peptidase 18)
- RRP9 (ribosomal RNA processing 9, U3 small nucleolar RNA binding protein)
- KCNC4 (potassium voltage-gated channel subfamily C member 4)
- SP140L (SP140 like nuclear body protein)
- GYPC (glycophorin C (Gerbich blood group))
- PAFAH1B2 (platelet activating factor acetylhydrolase 1b catalytic subunit 2)
- PSG11 (pregnancy specific beta-1-glycoprotein 11)
- OR7E47P (olfactory receptor family 7 subfamily E member 47 pseudogene)
- STX2 (syntaxin 2)
- C1GALT1 (core 1 synthase, glycoprotein-N-acetylgalactosamine 3-beta-galactosyltransferase 1)
- TCAP (titin-cap)
- PSG7 (pregnancy specific beta-1-glycoprotein 7)
- TAP1 (transporter 1, ATP binding cassette subfamily B member)
- LY6G6C (lymphocyte antigen 6 family member G6C)
- DGKZ (diacylglycerol kinase zeta)
- MVD (mevalonate diphosphate decarboxylase)
- PNOC (prepronociceptin)
- FXYD1 (FXYD domain containing ion transport regulator 1)
- HCK (HCK proto-oncogene, Src family tyrosine kinase)
- POGLUT1 (protein O-glucosyltransferase 1)
- HOMER1 (homer scaffold protein 1)
- ADORA2B (adenosine A2b receptor)
- ID3 (inhibitor of DNA binding 3)
- CDK5RAP2 (CDK5 regulatory subunit associated protein 2)
- FERRY3 (FERRY endosomal RAB5 effector complex subunit 3)
- HUNK (hormonally up-regulated Neu-associated kinase)
- NXF2 (nuclear RNA export factor 2)
- SND1-IT1 (SND1 intronic transcript 1)
- FCHSD2 (FCH and double SH3 domains 2)
- CAV3 (caveolin 3)
- FRMD1 (FERM domain containing 1)
- CD70 (CD70 molecule)
- RORC (RAR related orphan receptor C)
- BARX2 (BARX homeobox 2)
- HCRT (hypocretin neuropeptide precursor)
- NMRK2 (nicotinamide riboside kinase 2)
- SCARA3 (scavenger receptor class A member 3)
- ITPKB (inositol-trisphosphate 3-kinase B)
- SPOCK1 (SPARC (osteonectin), cwcv and kazal like domains proteoglycan 1)
- HOXB2 (homeobox B2)
- KCNQ3 (potassium voltage-gated channel subfamily Q member 3)
- NPPA (natriuretic peptide A)
- TNFSF8 (TNF superfamily member 8)
- ALDH1A3 (aldehyde dehydrogenase 1 family member A3)
- CHD2 (chromodomain helicase DNA binding protein 2)
- MFSD12 (major facilitator superfamily domain containing 12)
- KCNN4 (potassium calcium-activated channel subfamily N member 4)
- DDX31 (DEAD-box helicase 31)
- AMPH (amphiphysin)
- APOB (apolipoprotein B)
- KIR2DS1 (killer cell immunoglobulin like receptor, two Ig domains and short cytoplasmic tail 1)
- AQP8 (aquaporin 8)
- SPEF1 (sperm flagellar and cilia associated 1)
- NUS1P3 (NUS1 pseudogene 3)
- CD207 (CD207 molecule)

Gene set: LY-294002-258
